Gene list: IL6-MCF7
Species: Homo sapiens
Database: Enrichr library LINCS L1000 Ligand Perturbations
Set type: genes differentially expressed after treatment with a ligand
Resource: https://clue.io/

Up-regulated or higher (157):
A2M, ABCC5, ABHD2, ABHD4, ACACB, ACKR3, ADAM12, ADCY9, ADGRG1, AK1, ALDH5A1, ANKRD11, AP1G2, APBB2, ATP2B1, AUTS2, BNIP3L, BPTF, BRD2, CA12, CASP7, CBLB, CBX6, CD200, CD69,
CD74, CD93, CDKN2A, CELSR1, CLEC2B, CLIC5, COL16A1, COL18A1, COL1A1, CRABP2, CRKL, CSPG4, CSRP2, DEFA5, DHRS3, DNMT3A, DYRK2, ECM1, EIF5, ENPP1, EPHB3, ERBB3, EVL, FABP4, FABP5,
GAA, GAK, GOLGA8A, GPM6B, GTPBP8, HEY1, HLA-DPA1, HLA-DPB1, HLA-DQA1, HLA-DRA, HLA-DRB1, HOMER2, HOXC6, HSPA2, IL6R, INPP4B, KDELR3, KYNU, L1CAM, LAMP3, LAMP5, LOC100272216, LPL, MAF, MAGED1,
MAST2, MCF2L, MEF2C, MMP3, MREG, NAT1, NCAM1, NELL2, NFATC1, NOTCH3, NUAK1, P2RY14, PCK1, PDCD6, PDZD2, PECAM1, PILRB, PLAGL1, PLEC, PLTP, PLXNA1, PPP1R13B, PPP3CA, PRAME, PROM1,
PUF60, RETREG1, RFC5, RGS1, ROBO1, RPS6KA2, RUNX3, S100B, SART3, SCUBE2, SDC2, SELE, SELENBP1, SEMA3C, SEMA5A, SEPTIN11, SEZ6L2, SLC20A1, SLC39A6, SLC5A6, SLC6A8, SLC75A1, SNCA, SPEN, SPINK4,
SRRM2, STC1, STOM, SULF1, SYBU, SYT1, TARBP1, TATDN2, TBC1D16, TBC1D31, TBC1D4, TCF25, TCN1, TFF3, TGFBI, TMEM158, TMEM45A, TNFAIP6, TPCN1, TPR, TRAF5, TRPM4, TTC3, TUBB6, TYROBP,
UBE3B, UBQLN2, UCP2, WIPF2, WNT5A, ZIC1, ZMIZ2

Down-regulated or lower (154):
TJP2, ANXA2, RPL15, MARCKS, IGF1R, ENPP2, CD24, ADGRL2, IGFBP6, YWHAE, SERPINB2, KRT4, PRNP, ARPP19, ID2, IFI27, CALR, PSMD10, FHL1, CD44, SULT1C2, ENTPD1, GNAS, CSTA, GATA6,
MYO5C, WLS, IFIT1, SLC7A5, ZBTB18, TMEM230, IGLV2-23, CAMK2N1, FLRT2, TCTN3, PAFAH1B1, CYP1B1, ID1, ANKRD10, MCL1, SPAG4, TUSC3, HOPX, TM9SF3, SPTSSA, COL4A3, SCARB2, CTNND1, LGALS3, PPBP,
PFN2, CASP8, DKK1, TM4SF1, TRAPPC3, BANK1, PRMT1, ASNS, VIM, TPD52, SELENOP, SPTBN1, ID4, TNKS2, SERPINA1, CDH1, CCL18, PCP4, TCF7L2, MALL, RPL26, SLC35F2, GOLM1, CEACAM6, POSTN,
ANP32A, S100P, SOAT1, ANXA3, FMR1, MEX3D, TMC5, SCEL, HSPA4, CASP10, CD59, LIMCH1, IPO5, ARHGDIB, CLU, PKP4, MTA1, ME2, UTRN, FKBP1A, MYOF, PEG10, NAV3, SOX9, CPD,
MTERF3, XPO7, GJA1, AMD1, AP2B1, FNTA, CXCL13, LCN2, PAK1, SLC16A3, RAB4A, KAZN, TSPAN8, IGFBP7, KCTD12, RNF167, RALB, PTGDS, TKT, PUDP, GLRX, KRT7, NLGN4X, SOX11, SEPTIN2,
VCAN, ISG15, PHLDA1, CEP55, RBM47, IFITM1, RAD23B, G6PD, DPYD, ELL2, SEPTIN6, UCHL1, DES, TXNIP, CCND2, PACSIN3, PERP, SEPTIN9, FUCA1, RDX, ALDH1A3, RCBTB2, DCLK1, FLRT3, PLAAT3,
DIXDC1, DUSP5, SUPV3L1, GAS2
